Organism: Homo sapiens
Source: Enrichr library HDSigDB Human 2021
Set type: gene signatures collected for Huntington's disease research
Resource: https://www.hdinhd.org/

Genes (21):
- ABCB1 (ATP binding cassette subfamily B member 1)
- ADGRL4 (adhesion G protein-coupled receptor L4)
- AHNAK (AHNAK nucleoprotein)
- CD93 (CD93 molecule)
- EXOSC7 (exosome component 7)
- FAS (Fas cell surface death receptor)
- FLI1 (Fli-1 proto-oncogene, ETS transcription factor)
- FLT1 (fms related receptor tyrosine kinase 1)
- HMGCS2 (3-hydroxy-3-methylglutaryl-CoA synthase 2)
- ID1 (inhibitor of DNA binding 1)
- IFITM1 (interferon induced transmembrane protein 1)
- IFITM2 (interferon induced transmembrane protein 2)
- IFITM3 (interferon induced transmembrane protein 3)
- NOSTRIN (nitric oxide synthase trafficking)
- PAQR5 (progestin and adipoQ receptor family member 5)
- PGLYRP1 (peptidoglycan recognition protein 1)
- PTPRB (protein tyrosine phosphatase receptor type B)
- SLC16A4 (solute carrier family 16 member 4)
- SLCO1A2 (solute carrier organic anion transporter family member 1A2)
- SPARC (secreted protein acidic and cysteine rich)
- TBC1D4 (TBC1 domain family member 4)

Set: Markers Present In Endo Xdh Endothelial Cells PMID26727548
Study: PMID:26727548
